Organism: Homo sapiens
Source: Enrichr library LINCS L1000 Chem Pert
Set type: genes differentially expressed after treatment with a drug or compound
Resource: https://clue.io/

Up-regulated or higher (63):
EP300, CLN3, PRKCI, ARID5B, CDK9, TNFRSF21, LHCGR, TMEM258, GOLGA2, VPS26C, DHRS7, BMP10, EI24, PHKB, ETF1, FOXI1, CD4, SYNGR3, SLC14A2, XBP1, DCAF8, NPTN, NPTX1, ABCD3, GAPDH,
GTF2H2B, CMAS, DTL, SMC1A, CLDN7, SMYD3, AKR1C3, NFIB, CALM1, FOXM1, NR3C1, BICD2, KIF18B, ALDOB, IL15, CTF1, PTK2B, MTERF3, ITGB5, DDX18, CYLD, FOXC2, CLDN15, ATP6V0B, ARIH1,
SYK, CEP97, ITM2B, ALDH18A1, BCR, RASA1, FN1, ABLIM1, CYP51A1, HOXA11, AGO2, CARMIL1, AHNAK

Down-regulated or lower (69):
AAK1, ABR, ADAM17, ADRB3, AKR1C1, APC2, APOA1, ARFGEF1, ASMT, ATXN2, ATXN7L1, B4GALT1, BCAT2, BIRC2, CACTIN, CALY, CANX, CAPN9, CCNC, CD47, CD55, CHCHD7, CHML, CIZ1, CLCA2,
CLTA, COL10A1, CPSF7, CRB1, DDX19A, DEFB1, DHRS12, DHX30, DPY19L4, G6PC2, GALE, GHR, GNA15, GRN, HBS1L, HNF4A, HTR3A, ID2, IFT74, IL6ST, ITGB2, KCNJ12, KLHDC8A, KRT31, NUBP2,
NUDT7, PARM1, PDLIM4, PGAM1, PGM5, PNOC, RETREG2, RPS6KB1, SPR, SYNRG, TACC2, TLCD3A, XIST, ZNF821, ZNF862, ZWILCH, ZWINT, ZXDB, ZXDC

Gene set: CPC005 A375 24H-daphnetin-10.0
